# brinzolamide-3230

Organism: Homo sapiens
Source: Harmonizome dataset CMAP Signatures of Differentially Expressed Genes for Small Molecules
Set type: small molecule perturbation
Association: gene-small molecule associations by differential expression of gene following small molecule perturbation
Measurement: gene expression by microarray

Increased expression (97):
- ABCB9 (ATP binding cassette subfamily B member 9)
- ADGRG2 (adhesion G protein-coupled receptor G2)
- ALCAM (activated leukocyte cell adhesion molecule)
- ALDH1L1 (aldehyde dehydrogenase 1 family member L1)
- ALDH7A1 (aldehyde dehydrogenase 7 family member A1)
- ALDOB (aldolase, fructose-bisphosphate B)
- ARHGEF17 (Rho guanine nucleotide exchange factor 17)
- BIRC3 (baculoviral IAP repeat containing 3)
- CA4 (carbonic anhydrase 4)
- CACNA1A (calcium voltage-gated channel subunit alpha1 A)
- CARD10 (caspase recruitment domain family member 10)
- CD8B (CD8 subunit beta)
- CDHR2 (cadherin related family member 2)
- CDK19 (cyclin dependent kinase 19)
- CLEC2B (C-type lectin domain family 2 member B)
- CNOT4 (CCR4-NOT transcription complex subunit 4)
- CNTNAP2 (contactin associated protein 2)
- COL6A1 (collagen type VI alpha 1 chain)
- DCN (decorin)
- DNAH17 (dynein axonemal heavy chain 17)
- DRC9 (dynein regulatory complex subunit 9)
- EFNB3 (ephrin B3)
- EFR3B (EFR3 homolog B)
- EGR4 (early growth response 4)
- EXPH5 (exophilin 5)
- F3 (coagulation factor III, tissue factor)
- GABBR2 (gamma-aminobutyric acid type B receptor subunit 2)
- GCNT1 (glucosaminyl (N-acetyl) transferase 1)
- GDPD5 (glycerophosphodiester phosphodiesterase domain containing 5)
- GNG13 (G protein subunit gamma 13)
- GP2 (glycoprotein 2)
- GREB1L (GREB1 like retinoic acid receptor coactivator)
- GRIK2 (glutamate ionotropic receptor kainate type subunit 2)
- GYG2 (glycogenin 2)
- HERC2P3 (HERC2 pseudogene 3)
- HHAT (hedgehog acyltransferase)
- HLA-DQA1 (major histocompatibility complex, class II, DQ alpha 1)
- IFT54 (intraflagellar transport 54)
- IL22 (interleukin 22)
- KCNAB1 (potassium voltage-gated channel subfamily A regulatory beta subunit 1)
- KCNJ1 (potassium inwardly rectifying channel subfamily J member 1)
- KCNN1 (potassium calcium-activated channel subfamily N member 1)
- KIF1C (kinesin family member 1C)
- LAIR2 (leukocyte associated immunoglobulin like receptor 2)
- LDLRAD4 (low density lipoprotein receptor class A domain containing 4)
- LILRB2 (leukocyte immunoglobulin like receptor B2)
- LLPH (LLP homolog, long-term synaptic facilitation factor)
- LY6G6C (lymphocyte antigen 6 family member G6C)
- MAPK4 (mitogen-activated protein kinase 4)
- MAPK8IP1 (mitogen-activated protein kinase 8 interacting protein 1)
- MARK1 (microtubule affinity regulating kinase 1)
- MCAM (melanoma cell adhesion molecule)
- MTA1 (metastasis associated 1)
- MTCL2 (microtubule crosslinking factor 2)
- NAA80 (N-alpha-acetyltransferase 80, NatH catalytic subunit)
- NAALAD2 (N-acetylated alpha-linked acidic dipeptidase 2)
- NCR2 (natural cytotoxicity triggering receptor 2)
- NF1 (neurofibromin 1)
- NPIPB3 (nuclear pore complex interacting protein family member B3)
- NPY2R (neuropeptide Y receptor Y2)
- NTM (neurotrimin)
- OPRPN (opiorphin prepropeptide)
- PARVA (parvin alpha)
- PKD1L1-AS1 (PKD1L1 antisense RNA 1)
- PLCE1 (phospholipase C epsilon 1)
- POLM (DNA polymerase mu)
- PPP5C (protein phosphatase 5 catalytic subunit)
- PRB1 (proline rich protein BstNI subfamily 1)
- PSD3 (pleckstrin and Sec7 domain containing 3)
- PTPN11 (protein tyrosine phosphatase non-receptor type 11)
- PTPRS (protein tyrosine phosphatase receptor type S)
- RAB3B (RAB3B, member RAS oncogene family)
- RBFOX1 (RNA binding fox-1 homolog 1)
- RHAG (Rh associated glycoprotein)
- RUNDC3B (RUN domain containing 3B)
- S100A9 (S100 calcium binding protein A9)
- SC5D (sterol-C5-desaturase)
- SCN2B (sodium voltage-gated channel beta subunit 2)
- SHFL (shiftless antiviral inhibitor of ribosomal frameshifting)
- SLC16A4 (solute carrier family 16 member 4)
- SMAD4 (SMAD family member 4)
- SPARCL1 (SPARC like 1)
- SPINK1 (serine peptidase inhibitor Kazal type 1)
- SPTLC3 (serine palmitoyltransferase long chain base subunit 3)
- SSX1 (SSX family member 1)
- TNFRSF9 (TNF receptor superfamily member 9)
- TPM2 (tropomyosin 2)
- TRIM3 (tripartite motif containing 3)
- TRO (trophinin)
- TRPC1 (transient receptor potential cation channel subfamily C member 1)
- TSC22D4 (TSC22 domain family member 4)
- TUBA3C (tubulin alpha 3c)
- UBA6 (ubiquitin like modifier activating enzyme 6)
- USP46 (ubiquitin specific peptidase 46)
- VAV2 (vav guanine nucleotide exchange factor 2)
- YOD1 (YOD1 deubiquitinase)
- ZFTRAF1 (zinc finger TRAF-type and ring finger containing 1)

Decreased expression (97):
ABHD17B, ACADSB, AFDN-DT, AIPL1, ARHGAP4, ARRB1, ASH1L, ATG16L1, C19orf73, C1GALT1, C8ORF60, CBLIF, CBX7, CBX8, CCDC85C, CDON, CEP85, CFAP45, CFAP69, CIC, CLBA1, CLSPN, CNNM1, CNR2, CRLF1,
CTNNBIP1, CWF19L1, CYP26A1, DDX43, DEAF1, DGAT1, DGKD, DIS3, DNMT3A, ECHDC2, EFNA3, EHMT1, EMID1, FAM131A, FARP2, FSTL3, GAN, GBP2, H1-0, H2AC16, HOXD11, HSD17B14, IDI2-AS1, IFI35, IL15RA,
INO80D, KAT2A, KCNQ3, KPNA4, LARP6, LDHB, LRP3, LRRC37A3, LSM14B, LY6D, LYZ, MICOS10P1, MITF, MSI1, MT1HL1, MTSS2, MUL1, MVP, NBEAL2, NLGN1, NLRX1, NRSN2, OR2F1, PAIP2B, PCDHGB5,
PIK3R5, POMT2, RAB3IL1, RAD51B, RAD54L2, REEP1, RGS20, SAYSD1, SCN1B, SEMA4D, SLC35C1, SLC47A1, SRD5A3, TET3, TIGD6, TOM1, TSPYL2, TUT1, UBTD1, VASH2, ZDHHC18, ZNF442
